Organism: Homo sapiens
Source: Enrichr library Sciplex Drug Perturbation Signatures 2025
Set type: genes differentially expressed after treatment with a drug or compound
Resource: https://jaspar.elixir.no/

Up-regulated or higher (500):
RAD21, EIF3B, XPO7, PCM1, MKI67, VCP, CD63, MEAK7, PCLO, EMP2, TBK1, H3-3B, CAMKMT, CMIP, BPTF, VDAC1, UBE2D3, SUPT16H, UBE2D2, HDAC7, PLS3, VPS13D, ZFHX3, SLC38A6, ZCCHC14,
ZNF236, USP6NL, S100A10, RSRC1, KRT19, SCAF11, PKM, RRP1B, ARID1A, TAB2, REV1, GOLPH3, ANKRD17, SBNO1, YWHAE, MED13L, MTPN, ROCK2, MYH9, PDXDC1, PLP2, UGGT1, SLC2A3, RPS19, LACTB2,
CHD6, MBD5, MICAL3, FHIP2A, METTL6, MAP3K21, ATP5F1B, ATAD2, CALM1, NFIB, BUB1B, AP2S1, CCNB1, GAPDH, TESC, MELK, KANSL3, PFKP, LMNA, DCBLD2, ASH1L, TOP2A, OSBP, CYB5B, POLK,
WWTR1, ZEB1, ELOF1, SPAST, M6PR, RBFOX2, UBE3D, PRRC2C, CDIN1, ENO1, RPS9, PPP6R3, KYNU, DIP2C, RPLP1, CALU, NDUFA1, GPRC5A, IGF2BP1, PCDH9, BSG, TNPO1, SLX4IP, RASSF8, GIT2,
NEBL, USP34, SOS1, CENPE, STRBP, RARRES1, SLC39A10, MTUS1, SCD, CEP290, MISP, ARL4C, RBM10, LITAF, TPM3, RAB10, ARL6IP6, TRAPPC9, CEACAM6, FLNB, MYL6, TMPO, DAND5, EBF1, BICD1,
SMARCE1, ARAP1, ASPH, CORO1B, UACA, ATP1B3, BRCA2, PRKD1, CDK6, CREBBP, GPC1, CDK5RAP2, AFTPH, ANXA1, RPS20, LIN28B, AMBRA1, DOCK1, ZNF207, CLSPN, EIF5B, CLPTM1L, UNC45A, GOLGB1, SPTBN1,
NDFIP1, SPC25, PDE4D, APH1B, CLPTM1, PPP2R1A, AKR1B10, ITPRID2, PUS7L, BRD8, TCF12, MTHFD2, RPL35, RAD18, DTD1, TPX2, BBS9, CFAP36, CHLSN, SERPINH1, NUCKS1, KLHL20, PRKD2, HEATR5B, SDC1,
SPNS1, AKR1C1, GFM2, KIF14, SMURF1, TANGO6, INVS, PTP4A1, TSC2, ALG8, NRDC, FANCI, TFDP2, MRPL41, MBNL1, EPDR1, SNRNP70, CYBA, USP9X, CAV1, RBL1, RPS16, MKNK2, NRCAM, PDE4B,
CALM2, MIB1, AHSA1, PBX1, FUS, RRBP1, PABPC1, PDE10A, PPA1, DIDO1, PDE8A, THOC2, STT3A, GSPT1, NETO2, GTF2B, SLC35F6, ASCC1, CCDC142, SPAG1, PTBP2, G2E3, MFSD8, RPS6, PIP5K1A,
KRT18, PAPOLA, SMARCA5, RPL34, ERC1, PIGB, SIK3, HNRNPC, IQGAP1, ATAD5, PLEC, HERPUD2, ATP6V0A2, THEM4, CEP128, TUBA1B, TMEM160, DTNB, KIF4A, PRPF40A, TYW1, MSN, SNX14, VIM, GLG1,
UTRN, FAM120C, YBX3, NDUFS1, UIMC1, FKBP4, ELF2, WDR81, IRF2BPL, ADNP, FANCC, EIF4A1, NUP160, TPI1, H2AZ1, CTNNB1, LRP10, ATP2B1, AURKB, NAP1L1, PFKFB3, SRGAP2, S100A6, KHDRBS1, RBBP8,
ANKS1B, SMC4, COL5A2, DOCK5, KRT8, DNAJC10, PTPRA, ZBTB35, HNRNPL, YWHAB, B3GALNT2, KTN1, RC3H1, STRN3, TACC3, GTF2H3, RHOT1, ANKRD11, NEDD9, FAM168B, MYO10, BCAP29, ARPC5L, ZNF407, MZT2A,
GALNT15, CPSF6, BRI3BP, HJURP, PTEN, VEZT, IPO5, RAB6A, PRPF31, ACTN4, FAU, IGF2BP3, EXOC4, SEMA3C, BRD4, TNPO2, VMP1, PNRC1, CHD9, DNM1L, GCLC, DNAJC8, MAD1L1, PFN1, NOTCH3,
TFG, TRIM13, TCEAL4, ZNF668, LSR, YWHAG, AXIN1, KNTC1, ZMAT4, UBE2N, SGSM2, LRIG1, ZNF142, TAPBP, TRA2A, SCARB1, DHDDS, MOB1A, PTMA, PRR11, MASTL, FARS2, BASP1, BCAP31, VPS72,
MYO9A, ASXL2, CDC42SE2, TRMT61B, ACLY, DIAPH1, TCTN3, CKAP4, TRA2B, PCMT1, RFX7, REL, FARP2, RNF43, CANX, USP22, UBTF, SHTN1, SEL1L, PDSS1, NR1D2, COX8A, WASF2, HORMAD1, PSMD1,
SLC7A11, NUSAP1, IWS1, WDFY1, CUL5, EPB41L4A, DYNC1LI1, RFWD3, PCDHGA5, WDR33, SACS, AGFG1, CTPS2, SKAP2, STX2, EIF4B, PHIP, LRPAP1, NPTN, SERPINA2, TNFRSF21, MTCL2, UGDH, PA2G4, PLEKHB2,
CD47, TRIM56, MPV17, MCPH1, KDELR1, LTBP1, ACIN1, MARCHF7, SLC19A1, AAGAB, PPP1R12A, SLC3A2, SLC25A17, CLASP1, SLC4A7, RPS23, YLPM1, SYNE2, TRIM44, THRAP3, BRCA1, SDHB, CDC7, RPS12, RBMS1,
CDC123, PTRH2, SLC49A4, ITPK1, MRPS35, PLCH1, KIF1B, HAT1, PLD5, MYO5A, PSMD13, SMYD3, RAI1, TNFRSF1A, OST4, METAP2, EIF4G1, USP47, SLC1A5, CDCA2, METTL15, FHIT, TM4SF18, C1QBP, CCT4,
UBL4A, MGST1, MYO1E, BBX, MCM8, DSPP, MGAT5, FLNA, WASHC2C, RNASEH1, XPR1, TTLL10, STXBP4, CRTAP, MRTFA, PPY, DBI, SSR2, FAM219A, DCTN4, PHGDH, KRT7, RPS21, EFNA5, TNPO3,
INTS10, PITPNC1, SRPK1, MAPKAP1, RPS5, LRIF1, XRCC5, GCLM, OCIAD1, COASY, KMT2C, NR3C1, SLC4A2, WASHC4, ANXA2, DENND5B, RPL29, RPL32, PRKAR1B, TK1, RSF1, DCDC2, CHCHD3, POMGNT1, ANP32A

Down-regulated or lower (500):
MAML2, GYS1, RNF213, POLR2A, ZNF461, GRB14, ZER1, PDZD8, PHF21A, AKT3, MUC5AC, ELMO1, RPLP2, YAP1, MTCL1, CMTM8, BCL2L1, KLHDC4, SQSTM1, TCP11L1, FLVCR1, XPO4, RHPN2, TRIM65, SLC25A43,
HNRNPU, BMPR2, SRSF11, RNF19A, ARF4, SRGAP1, BAX, ANXA4, PRKCE, GBE1, ZRANB3, MED12, SYNE1, BAIAP2L1, SYT1, LHFPL2, KDM6A, PFDN1, MAGI3, LGR4, LSG1, GPCPD1, NR6A1, CNTNAP3B, URI1,
KMT2A, FN1, ESYT2, CTDSPL, HIF1A, TAOK1, SDCCAG8, CTSB, LUZP1, ABTB2, STX8, TTC19, BOD1L1, SLC39A11, LMNB2, SCMH1, SLC35F5, MAST4, ALDH2, BTBD9, GSTP1, GPBP1, MYO1D, FGG, EHD1,
GOLM1, WWOX, OPHN1, RPL37A, KCTD13, ECE1, SLC25A13, PLEKHA6, MSI2, PLEKHH2, PPP1R12B, DLG1, MMS19, RAB3GAP1, ABI1, ERICH1, ARFGEF1, PTGR1, LRCH1, PPP2R5E, HIPK2, PDE7A, GMDS, NUAK1, ZNF33A,
DHX29, MEF2A, ZMYND8, CSGALNACT1, CDKAL1, HNF1A, CASK, LPP, FNDC3A, JUP, AVEN, IMMP2L, SLC7A5, RPS27, CYP24A1, ASAP1, PMEPA1, NUP133, CERS6, WDFY2, PACS1, MICU1, NFIA, LUC7L, CACNA1D,
TRAPPC8, NCOR1, VPS50, PRMT3, UCK2, TENT2, USP8, CUL3, ST6GAL2, RNASE1, WWC1, SND1, COL4A4, PRKCA, TANK, TALDO1, UBE2G1, TNFRSF10B, BRD10, STAG2, VKORC1L1, TBCE, IGFBP3, EMSY, DOCK9,
FOXP1, NINL, RPL4, SLCO3A1, RANBP10, CA12, MAN2A1, MUC5B, AQR, CENPF, HM13, ABTB3, YWHAQ, SPIRE1, PIK3CB, STK39, THSD4, CAAP1, PCDHB16, JMJD1C, TMCC1, ALDH3A1, TTC28, TAF15, CNOT12,
RILPL1, MRTFB, ELL2, ZCCHC7, EIF3A, SNX8, CHST11, IQGAP2, RNF216, BRAF, CCT3, STAU2, DENND1A, ABLIM1, ANKRD18A, CPNE8, FER, SRSF4, IGF1R, SPTY2D1, ABCC4, APBB2, DGLUCY, CCAR1, AKAP10,
STK24, ARL8B, DCTN2, APP, EPS8, TAX1BP1, NTN4, NRG1, PLCB4, R3HDM1, PDIA3, SMC6, BLVRA, TMTC2, FUT8, BTRC, ERBIN, TBL1XR1, RTN3, REPS1, WDR70, ANKRD44, PDGFD, MDM2, PLAUR,
MVP, SNRPD3, PARP4, NBEA, PTPN12, SHLD1, GALM, CLMN, TMEM245, TASOR2, PRKD3, WDPCP, ANTXR1, USP40, MFHAS1, CD151, PCCA, IRS1, ATOSA, TCF7L2, PPP1R21, SYMPK, TXNDC12, MIER1, SLC12A2,
CPEB2, CLINT1, BLTP3B, ZNF280D, LRRC59, TKT, RBM23, INO80, SCN9A, ICE2, PAPSS2, RAD51B, CUX1, KIAA1549, BTG1, BMPR1B, LAPTM4B, DOCK10, KANSL1, COG5, ARFGEF2, DHRS3, G3BP2, CHORDC1, MLPH,
LASP1, DSG2, ZBTB20, EXOC6, ATRN, NHSL3, UEVLD, RALGAPA2, SMAD3, ANKFY1, TRPM7, CACNA2D1, TSPAN14, HSF1, THSD7A, ABCC1, SLC35F3, RACK1, PARVA, CNKSR3, DDI2, PBLD, ETV6, SSH2, ENAH,
RETREG3, NFAT5, SLC39A14, PPP6R2, FEZ2, TNRC18, UBR3, FMNL2, ZNF106, TMEM230, WDFY3, AKR1C2, ASAP2, LARGE1, GNB2, EIF2S2, PER2, POU2F1, SAMD4B, RBFOX3, TGIF1, DST, CNTN1, NEDD4L, NUBPL,
PKN2, BRD3, HNRNPM, PPP2R3C, SHANK2, ITFG1, LGALS12, SMIM44, ERC2, OSBPL1A, NAA25, EVI5, PPP3CB, ANKMY1, PACSIN2, ATP2A2, STOX2, ADAM17, SUPT20H, VPS13B, NEDD4, PRIM2, ZBTB38, PLEKHA7, ZFYVE9,
IGFBP4, WDR59, VPS35, PDE8B, AHNAK2, PTGES2, KANK1, DNMT1, NIPBL, TPT1, AHCYL2, C5, ZNF780B, SEPTIN9, LRRK1, MPRIP, GPATCH8, GSR, GFM1, TACC2, TP63, VPS13A, MAML3, MLXIP, DCDC1,
CATSPERB, CAPRIN1, EAPP, RASAL2, DNAJC16, PCED1B, DIAPH2, USP54, ACER3, SH3RF1, CDC42BPA, TPM4, FBXW7, POC1B, BICC1, PTPRK, AGAP1, PTPN4, DCAKD, SKIC3, VDAC2, RNF13, FTH1, NPAS2, PKP4,
RUFY1, GLIS3, SCAF1, KDM3B, ARMC9, ITGB1, SETBP1, SEPTIN6, RPH3AL, RPL28, NBEAL1, ZNF655, MKLN1, PTPN3, SEZ6L2, ARHGDIA, EHBP1, MSH3, PLCB1, TMC7, ARHGAP26, ABCC2, CHEK2, UBR5, CDC42BPB,
PRKAG1, PTK2, PIK3C2A, NKTR, ARHGAP29, FBXL17, CDC50A, ARHGEF28, OSBPL10, RAB14, CSE1L, CAVIN1, NPLOC4, ABCC3, PPP1R13B, RBPMS, PTPN14, DAPK1, DBT, RSL1D1, RPS11, MAP1B, CYSTM1, SERINC5, R3HDM2,
EZR, ABL2, TRIP12, ARHGAP17, DUSP16, RIN2, ZMYM4, ZNF518A, RORA, IGSF1, TTC17, RNF103-CHMP3, PAPPA, ARHGAP5, FPGS, NUMB, LPGAT1, USP28, WDR20, CNOT6, HGD, MYO18A, INPP4B, KIF21A, ASCC3,
TRIM24, RTTN, FBXO22, NBAS, PKN1, SREBF1, FSTL4, COL4A5, WDR44, NCOA2, EWSR1, NT5C2, SMG6, PDLIM5, GART, TTC7A, PM20D1, RECQL, HKDC1, MICAL2, MTCH2, GNE, PERP, EML4, HDLBP

Gene set: A549 SELISISTAT 10NM 24H
